Gene list: CRCGN012_HEPG2_24H:N08
Species: Homo sapiens
Database: Harmonizome dataset Carcinogenome Chemical Perturbation Carcinogenicity Signatures
Description: n-nitrosopyrrolidine 20.8 um perturbation at 24 h in HEPG2 (Carcinogenome)
Set type: small molecule perturbation
Association: gene-small molecule perturbation associations by differential expression of gene following small molecule perturbation
Measurement: gene expression by L1000 assay

Increased expression (27):
HERC6 CHN1 ADRB2 MLLT11 E2F2 PNKP PRR15L RPP38 MSRA C2CD2 PPARG ABCC5 CCNA1 LPAR2 CCL2 GNAI2 AMDHD2 CYCS BZW2 HSPA1A USP6NL CCDC85B PCNA RAB21 PIGB
PLSCR1 IFI44L

Decreased expression (26):
NT5DC2, MAP7, CCDC86, HERPUD1, ITGB1BP1, LOC124907782, VAT1, LDHD, ZNF586, CCNB2, EGF, ST6GALNAC2, GNAS, OXA1L, TARBP1, UBE3C, ITFG1, CHMP4B, FBXL12, KDM3A, CASP7, FABP5, PGAM4, CCNB1, ST14,
SPOCK1
